# BAG5

Organism: Homo sapiens
Source: Harmonizome dataset CM4AI KOLF21J CRISPRi Gene Perturbation Atlas
Set type: gene perturbation
Association: gene-gene perturbation associations by differential expression of gene A following perturbation of gene B
Measurement: gene expression by RNA-seq

BCL2-associated athanogene 5. The protein encoded by this gene is a member of the BAG1-related protein family. BAG1 is an anti-apoptotic protein that functions through interactions with a variety of cell apoptosis and growth related proteins including BCL-2, Raf-protein kinase, steroid hormone receptors, growth factor receptors and members of the heat shock protein 70 kDa family. This protein contains a BAG domain near the C-terminus, which could bind and inhibit the chaperone activity of Hsc70/Hsp70. Three transcript variants encoding two different isoforms have been found for this gene. [provided by RefSeq, Jul 2008] (NCBI Entrez Gene Database, 9529)

Increased expression (223):
BTLA, NUGGC, SHCBP1L, REN, TBC1D3L, NRROS, CACNG1, MOGAT3, KCNE1, C19orf67, TNFSF10, HGD, HES7, AADACL3, HBA1, FETUB, SLC2A7, ADH1B, GRIA2, NEUROG3, RFX6, LGALS4, OCSTAMP, ISLR2, NLRP6,
POU5F2, ANXA1, TGM3, TTC36, HTR4, SOST, CFAP119, SULT6B1, SP5, CSNK2A3, PRR29, TLE7, ZNF804A, EPHB3, PMIS2, CCDC166, CCR9, HPR, FRK, PTPRC, GPR83, TBX22, PRDM7, SCARA5, SLC22A10,
ABHD15, SIM2, PIWIL1, INSRR, MC1R, SLAMF1, CLEC17A, PDE1B, GZMM, PTH, IMPG2, GJA3, TMPRSS11F, LRRTM1, IGFL3, BTN1A1, RSPH6A, BTK, DCAF4L1, C10orf53, GFRA4, GCSAM, NPPC, FOLR1, CD5,
ALB, PARP3, CARD18, OR52H1, RXFP2, IMPG1, TMEM40, CTXN2, APBB1IP, ZC3H12D, SLC11A1, MORN5, GDPD3, SLC6A14, BPIFB1, AKAIN1, PEAK3, CTSS, CTSF, KLK4, CST7, DAPL1, IBSP, TF, MUCL1,
FAM237A, SAMD5, CHRNA6, SPATA9, UBQLNL, KLK5, IRF2-DT, P2RX2, CFAP61, CYP26B1, PPP1R14D, KISS1, SPDYE8, NUPR1, RIPPLY2, DNAH12, IL17REL, ZNF831, NAP1L5, MPIG6B, LYPD5, MZB1, ACKR1, RGR, ABCA13,
NUTM2B, POTEC, GH2, CATSPERT, TRHR, CLCA4, GALNT15, FCN1, RORC, SEPTIN12, NCR3, PLCD4, CFAP126, VAX2, MYADML2, GPR150, CIMAP1A, WNT4, KRT15, DRC7, CSNK2A2IP, PLA2G4E, SMYD1, BIN2, C4orf50,
SYBU, ANKRD63, H2BC12, GABRP, CFAP107, NEBL, CHSY1, WRNIP1, PLA2R1, LBHD1, SLC25A5, GPR33, CFAP92, TTC38, HIGD1C, SEC24C, WDR7, KANK1, NLGN3, KCNF1, HLA-DPA1, ELFN2, CRYGS, RENBP, XK,
LGALS1, TZMP1, ARHGEF1, RNF222, PCDHGB5, LY96, DPYSL5, CAB39, SRPK2, ASPHD2, TFR2, ALKBH4, HGH1, ACP7, RXFP1, ADH5, ARNT, CHCHD10, GUSB, ZSCAN10, SYT1, C20orf203, SLFN12, BROX, UBE2W,
PROB1, DRAM1, RABEP2, HERC2, PHACTR4, PCDHGB7, OLFML2A, TM6SF2, TMEM234, GLRX3, PEAK1, PLA2G15, ATG2A, CCDC92B, VPS28, PHLDB3, DHX34, HLA-DPB1, RAB17, ARHGDIA, AJAP1, ZNF266, LNX1

Decreased expression (101):
- RAMP3 (receptor activity modifying protein 3)
- C11orf16 (chromosome 11 open reading frame 16)
- COX7A1 (cytochrome c oxidase subunit 7A1)
- EFCAB9 (EF-hand calcium binding domain 9)
- UPK3A (uroplakin 3A)
- COL20A1 (collagen type XX alpha 1 chain)
- SLC6A3 (solute carrier family 6 member 3)
- TRIM17 (tripartite motif containing 17)
- ALDH1L1 (aldehyde dehydrogenase 1 family member L1)
- OLIG1 (oligodendrocyte transcription factor 1)
- GABRA1 (gamma-aminobutyric acid type A receptor subunit alpha1)
- ACSM1 (acyl-CoA synthetase medium chain family member 1)
- GMFG (glia maturation factor gamma)
- PPP1R3G (protein phosphatase 1 regulatory subunit 3G)
- PRSS36 (serine protease 36)
- NRG2 (neuregulin 2)
- SLC47A2 (solute carrier family 47 member 2)
- PCDHA1 (protocadherin alpha 1)
- C10orf105 (chromosome 10 open reading frame 105)
- LOC124902436 (talanin)
- TENT5C (terminal nucleotidyltransferase 5C)
- LOC122539214 (Zinc finger protein LOC122539214)
- NT5DC4 (5'-nucleotidase domain containing 4)
- TCAP (titin-cap)
- FMO4 (flavin containing dimethylaniline monoxygenase 4)
- BDKRB2 (bradykinin receptor B2)
- TNS1-AS1 (TNS1 antisense RNA 1)
- PCDHB12 (protocadherin beta 12)
- CCR6 (C-C motif chemokine receptor 6)
- MSX1 (msh homeobox 1)
- CIMAP2 (ciliary microtubule associated protein 2)
- GPR37 (G protein-coupled receptor 37)
- CST6 (cystatin E/M)
- STARD5 (StAR related lipid transfer domain containing 5)
- SLC15A1 (solute carrier family 15 member 1)
- FEZ1 (fasciculation and elongation protein zeta 1)
- HEPH (hephaestin)
- ADH4 (alcohol dehydrogenase 4 (class II), pi polypeptide)
- TAF1A (TATA-box binding protein associated factor, RNA polymerase I subunit A)
- TOGARAM1 (TOG array regulator of axonemal microtubules 1)
- DNAJB4 (DnaJ heat shock protein family (Hsp40) member B4)
- PAIP2 (poly(A) binding protein interacting protein 2)
- DLEU7 (deleted in lymphocytic leukemia 7)
- CHN2 (chimerin 2)
- ATP8B3 (ATPase phospholipid transporting 8B3)
- TMEM265 (transmembrane protein 265)
- PDIA3 (protein disulfide isomerase family A member 3)
- DDHD2 (DDHD domain containing 2)
- ABCC6 (ATP binding cassette subfamily C member 6)
- STX5 (syntaxin 5)
- TMEM190 (transmembrane protein 190)
- MAN1A2 (mannosidase alpha class 1A member 2)
- INAFM2 (InaF motif containing 2)
- LRATD2 (LRAT domain containing 2)
- MAGED1 (MAGE family member D1)
- GLYATL2 (glycine-N-acyltransferase like 2)
- HS6ST1 (heparan sulfate 6-O-sulfotransferase 1)
- STK33 (serine/threonine kinase 33)
- BORCS6 (BLOC-1 related complex subunit 6)
- SPAG17 (sperm associated antigen 17)
- BTN3A3 (butyrophilin subfamily 3 member A3)
- MPPED1 (metallophosphoesterase domain containing 1)
- ABI3BP (ABI family member 3 binding protein)
- ARL11 (ARF like GTPase 11)
- ZNF750 (zinc finger protein 750)
- EWSR1 (EWS RNA binding protein 1)
- SLC45A1 (solute carrier family 45 member 1)
- SFXN4 (sideroflexin 4)
- LMNTD2 (lamin tail domain containing 2)
- PLCL1 (phospholipase C like 1 (inactive))
- SLTM (SAFB like transcription modulator)
- FOXO4 (forkhead box O4)
- CSPG5 (chondroitin sulfate proteoglycan 5)
- LCMT2 (leucine carboxyl methyltransferase 2)
- RNF125 (ring finger protein 125)
- MYCT1 (MYC target 1)
- AOC2 (amine oxidase copper containing 2)
- TTLL3 (tubulin tyrosine ligase like 3)
- VPS37A (VPS37A subunit of ESCRT-I)
- CHPF (chondroitin polymerizing factor)
- TSPAN7 (tetraspanin 7)
- ARHGAP44 (Rho GTPase activating protein 44)
- SPART (spartin)
- RERE (arginine-glutamic acid dipeptide repeats)
- ZNF786 (zinc finger protein 786)
- KANSL3 (KAT8 regulatory NSL complex subunit 3)
- SLC25A33 (solute carrier family 25 member 33)
- EDC3 (enhancer of mRNA decapping 3)
- PPP1R1A (protein phosphatase 1 regulatory inhibitor subunit 1A)
- TAGLN3 (transgelin 3)
- BCLAF1 (BCL2 associated transcription factor 1)
- KREMEN1 (kringle containing transmembrane protein 1)
- USP49 (ubiquitin specific peptidase 49)
- ARPC3 (actin related protein 2/3 complex subunit 3)
- NALCN (sodium leak channel, non-selective)
- KLHL20 (kelch like family member 20)
- JMJD4 (jumonji domain containing 4)
- BTF3 (basic transcription factor 3)
- IGF1R (insulin like growth factor 1 receptor)
- P2RY12 (purinergic receptor P2Y12)
- BTBD17 (BTB domain containing 17)
